Organism: Homo sapiens
Source: Harmonizome dataset Tahoe Therapeutics Tahoe 100M Perturbation Atlas
Set type: drug perturbation
Association: gene-drug perturbation associations by differential expression of gene following drug perturbation
Measurement: gene expression by RNA-seq

Increased expression (100):
- DTNA (dystrobrevin alpha)
- IGFBP3 (insulin like growth factor binding protein 3)
- AKAP12 (A-kinase anchoring protein 12)
- HSP90B1 (heat shock protein 90 beta family member 1)
- APOL1 (apolipoprotein L1)
- ENO1 (enolase 1)
- HSP90AB1 (heat shock protein 90 alpha family class B member 1)
- FAM13A (family with sequence similarity 13 member A)
- SAMD4A (sterile alpha motif domain containing 4A)
- APLP2 (amyloid beta precursor like protein 2)
- GBE1 (1,4-alpha-glucan branching enzyme 1)
- ERO1A (endoplasmic reticulum oxidoreductase 1 alpha)
- HSP90AA1 (heat shock protein 90 alpha family class A member 1)
- CCNY (cyclin Y)
- MAML2 (mastermind like transcriptional coactivator 2)
- ERRFI1 (ERBB receptor feedback inhibitor 1)
- BIRC3 (baculoviral IAP repeat containing 3)
- GRB10 (growth factor receptor bound protein 10)
- BZW1 (basic leucine zipper and W2 domains 1)
- ADAM28 (ADAM metallopeptidase domain 28)
- ESYT2 (extended synaptotagmin 2)
- MMP7 (matrix metallopeptidase 7)
- RAD51B (RAD51 paralog B)
- PLOD2 (procollagen-lysine,2-oxoglutarate 5-dioxygenase 2)
- VEGFA (vascular endothelial growth factor A)
- KANSL1 (KAT8 regulatory NSL complex subunit 1)
- MEF2A (myocyte enhancer factor 2A)
- FUT8 (fucosyltransferase 8)
- HILPDA (hypoxia inducible lipid droplet associated)
- BNIP3 (BCL2 interacting protein 3)
- CAMK1D (calcium/calmodulin dependent protein kinase ID)
- TANC2 (tetratricopeptide repeat, ankyrin repeat and coiled-coil containing 2)
- SMAD3 (SMAD family member 3)
- CP (ceruloplasmin)
- UBA6 (ubiquitin like modifier activating enzyme 6)
- LAMB3 (laminin subunit beta 3)
- ATXN1 (ataxin 1)
- ANKRD11 (ankyrin repeat domain 11)
- SRP54 (signal recognition particle 54)
- KMT2C (lysine methyltransferase 2C)
- ANO6 (anoctamin 6)
- MXI1 (MAX interactor 1, dimerization protein)
- FNDC3B (fibronectin type III domain containing 3B)
- NPM1 (nucleophosmin 1)
- MAP4K4 (mitogen-activated protein kinase kinase kinase kinase 4)
- CTNNA1 (catenin alpha 1)
- PPP1R15A (protein phosphatase 1 regulatory subunit 15A)
- MBOAT2 (membrane bound glycerophospholipid O-acyltransferase 2)
- NUP58 (nucleoporin 58)
- HIVEP3 (HIVEP zinc finger 3)
- CANX (calnexin)
- LPP (LIM domain containing preferred translocation partner in lipoma)
- MCL1 (MCL1 apoptosis regulator, BCL2 family member)
- IRAK3 (interleukin 1 receptor associated kinase 3)
- P4HA1 (prolyl 4-hydroxylase subunit alpha 1)
- STC1 (stanniocalcin 1)
- HERC3 (HECT and RLD domain containing E3 ubiquitin protein ligase 3)
- MTSS1 (MTSS I-BAR domain containing 1)
- TBC1D22A (TBC1 domain family member 22A)
- ATP13A3 (ATPase 13A3)
- GPRC5A (G protein-coupled receptor class C group 5 member A)
- ARRDC3 (arrestin domain containing 3)
- PDIA3 (protein disulfide isomerase family A member 3)
- SERPINB1 (serpin family B member 1)
- TNFAIP3 (TNF alpha induced protein 3)
- NAV2 (neuron navigator 2)
- HIVEP2 (HIVEP zinc finger 2)
- CMIP (c-Maf inducing protein)
- HMGA2 (high mobility group AT-hook 2)
- STC2 (stanniocalcin 2)
- TPM4 (tropomyosin 4)
- FMNL2 (formin like 2)
- ELL2 (elongation factor for RNA polymerase II 2)
- HNRNPDL (heterogeneous nuclear ribonucleoprotein D like)
- BBX (BBX high mobility group box domain containing)
- INSIG2 (insulin induced gene 2)
- SPATS2L (spermatogenesis associated serine rich 2 like)
- PTPN14 (protein tyrosine phosphatase non-receptor type 14)
- PARP14 (poly(ADP-ribose) polymerase family member 14)
- KTN1 (kinectin 1)
- KRT19 (keratin 19)
- RBPJ (recombination signal binding protein for immunoglobulin kappa J region)
- AKAP13 (A-kinase anchoring protein 13)
- SLC5A3 (solute carrier family 5 member 3)
- HUWE1 (HECT, UBA and WWE domain containing E3 ubiquitin protein ligase 1)
- FGD6 (FYVE, RhoGEF and PH domain containing 6)
- ZMYND8 (zinc finger MYND-type containing 8)
- TMF1 (TATA element modulatory factor 1)
- PTPRJ (protein tyrosine phosphatase receptor type J)
- HOOK2 (hook microtubule tethering protein 2)
- PRELID2 (PRELI domain containing 2)
- PLAT (plasminogen activator, tissue type)
- PGK1 (phosphoglycerate kinase 1)
- ASPH (aspartate beta-hydroxylase)
- IFI27 (interferon alpha inducible protein 27)
- FAM117B (family with sequence similarity 117 member B)
- TPM3 (tropomyosin 3)
- MYH9 (myosin heavy chain 9)
- PDIA6 (protein disulfide isomerase family A member 6)
- IFIT2 (interferon induced protein with tetratricopeptide repeats 2)

Decreased expression (100):
MT2A GAPDH TMSB10 MT1X CD55 EIF1 LOC112694756 ACTG1 ANXA2 FTL RTN4 BICC1 HIF1A PTMA PLAU HLA-B MUC4 ALCAM DCBLD2 CD2AP OSMR RPLP1 SMURF2 KLF6 NPEPPS
GNAS APP SEMA3C NHS SEMA4B ACTN4 PABPC1 BCL2L1 STRN3 MACC1 ARL6IP1 TSC22D2 FAM3C MYOF TJP1 ABL2 RBM39 RPL35A UBC B2M RPL19 ARIH1 VIM FTH1 STAT3
TACSTD2 HLA-C LMO7 UGDH ALDH1A3 RAB7A TM4SF1 INPP4B WWC1 RBM25 EFNA5 NRP1 LOC102724023 AP2B1 FUS EHBP1 HLA-A GPCPD1 RAB1A CTNND1 RPS19 NABP1 DST EMP1 UBE2D3
CLDN4 KHDRBS1 EPS8 DSCAM SP100 JUP TPT1 PDLIM5 SPAG9 HMGA1 RPL11 SYNE2 RALY RPS3 MYO1E NRG3 FHL2 LASP1 ARHGAP42 RPS21 TFPI MT1E EIF4A1 FLNA POLR2A

Gene set: Bosentan (hydrate)_CFPAC-1
Bosentan (hydrate) perturbation in CFPAC-1 cell line (Tahoe Therapeutics)
